Organism: Homo sapiens
Source: Harmonizome dataset LINCS L1000 CMAP Chemical Perturbation Consensus Signatures
Set type: small molecule perturbation
Association: gene-small molecule associations by differential expression of gene following small molecule perturbation
Measurement: gene expression by L1000 assay

Increased expression (204):
CORO7 SMG7 TAF6 TCF7L1 ADNP2 ANXA1 DCLK1 SLC5A6 NOL9 LINC01963 NOL6 ZBED4 C22orf46P FAT1 ATF7IP NCOR1 NBPF10 SDCBP ATXN10 APBA2 TMEM131 PTPRK GSPT1 RGP1 IPO9
KDM3B DNAJC11 DGKD SUPT16H C2CD3 RNPEPL1 GNE NETO2 BRD4 SNX1 ARHGAP29 ZNF532 IMMT KRT81 LINC01278 AHNAK REPIN1 SLC7A1 CLTA MTARC1 PI15 SLC25A13 PDS5B PUM3 RAB36
SLC20A2 GABBR1 CHST10 SNU13 GPR162 PMEL SETD1A DCT ABCA1 MAP3K1 ARL4C ERBIN RFX7 TMEM94 KCNA3 CD44 RPGR ASIC1 TFPI2 NCOA1 PTEN BCAN ADGRG6 HNRNPU NRSN2
DNAH9 CLEC16A SEC63 PPARGC1A HNRNPUL1 PHKA1 ALK HIP1R SLC1A6 FOXE3 EP400 C1orf21 FUBP3 CAMSAP1 ADGRA3 FCGBP TRIM44 BCLAF1 RUNX2 KBTBD11 NTRK3 HDGF PARD3 CAST CDH4
CNNM3 HMGXB3 EPS8L1 RBM47 DLG5 GGA1 ST3GAL5 PARP4 PCDHB1 DENND4B SATB1 FUT8 ZNF74 APOBR GPSM3 MVB12B PLCH1 TSPOAP1 SPEN ENAH DDX18 TMCO6 UBR4 TTLL4 SPG21
S100A11 NBEA PBX1 FSTL1 S100A10 NDUFS2 UBAP2 PHC1 DDX46 CD3G MLLT3 PLIN2 AKR1B1 MGAM KCNJ16 MAN2C1 MARF1 BIN2 CES3 AQP3 IL4R EZR SH3BP4 PTPRT NCR3
RO60 CASD1 EMSY SLC38A10 ELOVL5 MERTK PRKCA IGFBP1 TNFRSF21 DDIT3 DNAI4 SETDB1 CBX5 USB1 SORCS3 ABL1 NSUN5 SIK3 TCF7L2 CARD9 NOTCH2 SH3BP1 RSAD1 SOX13 TTC19
CEP55 MELK ADGRE5 CEP68 FAM184A AKAP13 IRS2 CYP24A1 GIP EFHD2 GABRB3 SALL2 IKBKB IFT88 PKD1P1 PRODH TJP1 THSD7A CD3E EIF6 MYH9 NFIB PARN TMEM248 NCOR2
TGOLN2 TRPA1 ACSM3 VPS35L

Decreased expression (196):
NAA10, TBCC, SSR4, SIVA1, PLLP, MCUR1, MTERF3, IL10RB, TBCCD1, MRPS15, NDUFB7, PRDX4, TMEM70, PLSCR1, CINP, GATC, TPM3, TRH, AKIRIN1, ABT1, SLC10A3, ZFYVE21, LIN7B, VBP1, MRPL39,
FLRT2, DHRS7, LRRC42, ADIRF, MYOZ2, MYL2, ERG28, SYNDIG1, ATP6V0A2, PKD1L1-AS1, RDH14, DNASE2, NAT1, RNF34, TNNI2, ATP5IF1, SRD5A3, STON1, PSMG1, CAV3, SH3PXD2A, PUS3, HUS1, MAGT1, YIPF4,
FABP4, CCL2, GET3, COX5B, PSMD10, TUBA3D, ACAA1, MED18, SERPINA1, CDCA4, PDPN, FKBP14, CPT2, GFOD1, KANSL2, ELP6, MYH7, SDF2, COX7A1, LMAN2, GTF2B, U2AF1, RBBP7, NSDHL, TNNT3,
HSPB7, ZNF124, ZNF44, PCYOX1, ANTXR1, NDUFA8, HADHA, NNMT, OXSM, LAGE3, VTI1B, RMDN1, COX7A2, RAMP1, TSG101, PLA2G2A, CSRP3, TCAP, TSLIG2, GPN3, SREK1IP1, AK1, KCNK10, SERPINA6, FZD8,
ELP4, HSD11B1, FAM3A, MYL3, HSD17B7, RPL15, ACOT8, DIABLO, POP4, IKBKG, OTULINL, STK17A, CA3, TAF13, EBF2, BBS10, TMBIM4, GAMT, EMC6, ELP3, CCDC59, RPL14, BLZF1, ENPP2, AKAP8L,
MTERF4, HP, MXD3, PDYN, TMUB2, RBMX2, POLH, BCL10, UBE2V1, SIRT2, TMEM187, CLEC11A, PDCD1LG2, TNNC1, TMEM115, SYNPO2L, MYL6B, ELOB, PRRG1, NR2C1, TDG, DKK2, NTAQ1, RPP14, C1orf174,
ARPC3, THAP3, COL8A1, EBAG9, FAM32A, NENF, MFAP4, IP6K2, AKIP1, CH25H, C1GALT1C1, PQBP1, HOXD10, CRYZL1, IHH, ZNF426, ZNF430, MRPL17, TSEN34, MECR, BCAP31, TFF2, SLC17A5, OLFML1, TMEM165,
FAAP24, EFCAB11, ERP44, PPID, PLS1, SEC22A, MPPE1, CHRDL1, CASP3, BDKRB1, NPR3, ARL3, VNN1, EMC7, MCTS1, C1orf50, ABHD18, HESX1, TSPAN31, HAUS7, SLC9A6

Gene set: BRD-K58876832
